# Daidzin_CHP-212

Organism: Homo sapiens
Source: Harmonizome dataset Tahoe Therapeutics Tahoe 100M Perturbation Atlas
Set type: drug perturbation
Association: gene-drug perturbation associations by differential expression of gene following drug perturbation
Measurement: gene expression by RNA-seq

Daidzin perturbation in CHP-212 cell line (Tahoe Therapeutics)

Increased expression (100):
- FAM13A (family with sequence similarity 13 member A)
- VEGFA (vascular endothelial growth factor A)
- CDH10 (cadherin 10)
- EEF1A1 (eukaryotic translation elongation factor 1 alpha 1)
- GBE1 (1,4-alpha-glucan branching enzyme 1)
- DST (dystonin)
- LSAMP (limbic system associated membrane protein)
- MEIS2 (Meis homeobox 2)
- NDRG1 (N-myc downstream regulated 1)
- UBR5 (ubiquitin protein ligase E3 component n-recognin 5)
- MSI2 (musashi RNA binding protein 2)
- GULP1 (GULP PTB domain containing engulfment adaptor 1)
- AKAP12 (A-kinase anchoring protein 12)
- PTPRD (protein tyrosine phosphatase receptor type D)
- SEPTIN9 (septin 9)
- BNIP3L (BCL2 interacting protein 3 like)
- CD36 (CD36 molecule (CD36 blood group))
- PPFIBP1 (PPFIB scaffold protein 1)
- RAD51B (RAD51 paralog B)
- ZMIZ1 (zinc finger MIZ-type containing 1)
- DPH6 (diphthamine biosynthesis 6)
- SLITRK6 (SLIT and NTRK like family member 6)
- LUC7L3 (LUC7 like 3 pre-mRNA splicing factor)
- MYCN (MYCN proto-oncogene, bHLH transcription factor)
- PFKFB4 (6-phosphofructo-2-kinase/fructose-2,6-biphosphatase 4)
- CENPF (centromere protein F)
- IGF2 (insulin like growth factor 2)
- SLC6A6 (solute carrier family 6 member 6)
- EIF4B (eukaryotic translation initiation factor 4B)
- NCOR2 (nuclear receptor corepressor 2)
- SSBP3 (single stranded DNA binding protein 3)
- HELZ (helicase with zinc finger)
- FNBP1 (formin binding protein 1)
- HSP90AB1 (heat shock protein 90 alpha family class B member 1)
- DYNC2H1 (dynein cytoplasmic 2 heavy chain 1)
- ATP2B4 (ATPase plasma membrane Ca2+ transporting 4)
- SPTBN1 (spectrin beta, non-erythrocytic 1)
- MACF1 (microtubule actin crosslinking factor 1)
- CASC3 (CASC3 exon junction complex subunit)
- DDIT4 (DNA damage inducible transcript 4)
- ERRFI1 (ERBB receptor feedback inhibitor 1)
- TRIB2 (tribbles pseudokinase 2)
- SOX9 (SRY-box transcription factor 9)
- ASPH (aspartate beta-hydroxylase)
- KCNMA1 (potassium calcium-activated channel subfamily M alpha 1)
- ZCCHC7 (zinc finger CCHC-type containing 7)
- MYH9 (myosin heavy chain 9)
- PLEKHA2 (pleckstrin homology domain containing A2)
- UBA6 (ubiquitin like modifier activating enzyme 6)
- NREP (neuronal regeneration related protein)
- PDE8A (phosphodiesterase 8A)
- PLCB1 (phospholipase C beta 1)
- BCLAF1 (BCL2 associated transcription factor 1)
- BNIP3 (BCL2 interacting protein 3)
- ARHGDIA (Rho GDP dissociation inhibitor alpha)
- MAP3K1 (mitogen-activated protein kinase kinase kinase 1)
- EEF2 (eukaryotic translation elongation factor 2)
- HILPDA (hypoxia inducible lipid droplet associated)
- B3GALT1 (beta-1,3-galactosyltransferase 1)
- MAML2 (mastermind like transcriptional coactivator 2)
- LPIN1 (lipin 1)
- ARRDC3 (arrestin domain containing 3)
- YEATS2 (YEATS domain containing 2)
- ASAP1 (ArfGAP with SH3 domain, ankyrin repeat and PH domain 1)
- LAMA5 (laminin subunit alpha 5)
- SMAD3 (SMAD family member 3)
- RNF150 (ring finger protein 150)
- ZNF395 (zinc finger protein 395)
- CDK19 (cyclin dependent kinase 19)
- SH3RF1 (SH3 domain containing ring finger 1)
- NRIP1 (nuclear receptor interacting protein 1)
- TCF12 (transcription factor 12)
- DNAJC5 (DnaJ heat shock protein family (Hsp40) member C5)
- PRRC2C (proline rich coiled-coil 2C)
- GOLGA4 (golgin A4)
- FLNB (filamin B)
- EGLN1 (egl-9 family hypoxia inducible factor 1)
- KDM4C (lysine demethylase 4C)
- RNASE12 (ribonuclease A family member 12 (inactive))
- FDXR (ferredoxin reductase)
- ATXN1 (ataxin 1)
- CEP250 (centrosomal protein 250)
- CADM2 (cell adhesion molecule 2)
- KIRREL1 (kirre like nephrin family adhesion molecule 1)
- ANGPT1 (angiopoietin 1)
- ARHGAP9 (Rho GTPase activating protein 9)
- MATR3 (matrin 3)
- ASCC3 (activating signal cointegrator 1 complex subunit 3)
- ST6GALNAC3 (ST6 N-acetylgalactosaminide alpha-2,6-sialyltransferase 3)
- ZNF148 (zinc finger protein 148)
- ZFP36 (ZFP36 zinc finger CCCH-type)
- HSPA8 (heat shock protein family A (Hsp70) member 8)
- FRMD6 (FERM domain containing 6)
- ZNF292 (zinc finger protein 292)
- P4HA1 (prolyl 4-hydroxylase subunit alpha 1)
- UTY (ubiquitously transcribed tetratricopeptide repeat containing, Y-linked)
- ANKRD36 (ankyrin repeat domain 36)
- MEF2A (myocyte enhancer factor 2A)
- DACH2 (dachshund family transcription factor 2)
- RBPJ (recombination signal binding protein for immunoglobulin kappa J region)

Decreased expression (100):
DDX1, GAPDH, VCL, FMN1, SYT1, EXT1, LGR5, HSPA5, NRG1, TPST1, EIF1, ACTG1, TLE4, VIM, RPL19, ZFAND3, PLAT, SIK2, RPS24, ZSWIM6, RPLP1, CD55, TPM1, TPT1, FRMD4A,
RPL38, FNDC3A, GLCCI1, COL1A1, CEMIP, COL3A1, HSP90B1, PLPP1, ARID5B, NCOA7, DDX5, PLEKHA5, ARIH1, CANX, ARID4B, NPEPPS, RIGI, H3-3B, DDX17, CLTC, GPATCH8, MAP1B, LOC112694756, GREM2, B2M,
KLHL13, ADGRG6, RPL35A, NFAT5, ZC3H11A, PDIA3, TCF7L2, ZMYM2, CACNA2D1, EDEM3, BPTF, GNAS, CCND1, HIF1A, APPBP2, ADAMTS1, SP100, YWHAZ, LIMS1, PDE3A, FXR1, POGZ, NFE2L2, HDLBP, SOD2,
PTMA, RHOBTB3, SPAG9, TIMP2, ARHGAP5, EGR1, DCAF7, PARP14, THBS1, NEK7, PNRC1, STC1, SLIT2, GLG1, PDE10A, ELF2, RPS6, LMAN1, PAFAH1B1, TMSB10, STK38L, FAM107B, RPS14, SMURF2, GNB1
